# SA-424828

Organism: Homo sapiens
Source: Enrichr library LINCS L1000 Chem Pert Consensus Sigs
Set type: genes differentially expressed after treatment with a drug or compound
Resource: https://maayanlab.cloud/sigcom-lincs/#/Download

Up-regulated or higher (248):
MYO7A, CKS1B, NID1, TMEM176B, ABLIM1, LGALS2, SIDT2, LTF, FAIM2, NUP85, P2RX5, SIK1, PRUNE1, AZGP1, MTUS1, PTN, PSME2, MYOG, GABRP, TCF4, BCL3, CD1C, APOD, MMP9, MS4A1,
DLK1, TACSTD2, CST7, KRT5, CADM1, GNA15, ZEB1, EXPH5, WDR13, P2RY14, GSDMB, GZMK, TRIB2, ADA, IL2RG, IL32, KLHL21, LUM, ITGAE, MAGED1, AUTS2, GZMA, MSMB, CXCL13, PRSS8,
ENPP2, VTCN1, S100A9, OSBPL1A, BIRC3, SERPINF1, CHN1, PMP22, LIMA1, LYPD3, SELENBP1, TNIP1, PLEKHJ1, KRT14, CD74, ARHGEF40, CXCL10, CXCL9, IRF6, TAGLN, VAMP1, TIA1, POSTN, HK2, GAPDH,
HEPH, GALNT6, NFE2, AHSP, CXCL14, TNS3, TSC22D1, RETREG1, GAS1, SLC39A6, CANT1, SLC2A3, NT5DC2, RFC3, CYB5A, NAB2, VWA5A, CDH3, SYNPO, EFNA1, GRB7, PSTPIP2, TMEM176A, SCGB2A2, CCNB2,
BLNK, TUBA4A, S100A8, MMP12, GBP1, PEG3, CHI3L2, DCN, CYP27B1, OLFML2A, ADAMDEC1, SCGB1D2, MME, NEFH, IL1RN, CDS1, JAM3, FCGR3B, CLCA2, GPR65, SPON2, PRF1, FXYD3, LHFPL6, BCL7A,
PCOLCE, MMP13, MMP11, SLC25A11, IL2RB, PPOX, CTNND1, RPIA, HMG20B, RGL1, VSNL1, TSPAN13, DSE, RHOH, RGS13, HMBS, XAF1, PNMA8A, TSPAN1, IGSF3, RTN2, SEMA3C, STAT5B, IRF8, SOCS1,
NR1H3, RFTN1, G0S2, TNFSF10, PDGFRB, CEACAM5, STAP2, SERPINA1, CCR7, TP63, PAN2, RAB11FIP1, SLC6A8, RPS6KA5, PFKM, MAOB, HIC2, APOO, EAPP, TRIM22, PLA2G7, MAGEA3, SLC37A4, HOPX, GJA1,
CLCN3, NKG7, EPHX2, NR2F1, RAB20, PFKFB3, DNAJA3, COL3A1, BDH2, HBD, PGAP3, LIPE, CTSH, GALC, LGALS3BP, MTMR4, JCHAIN, KAZN, VAV3, EGFL6, DIXDC1, HBB, LGALS3, NELL2, CCND2,
COL5A2, KMO, CD3D, TSPAN8, PLEK, SELENOP, PSMD2, EHBP1, SPARCL1, TNFAIP6, TIMM17B, MXRA7, PDE4B, LEF1, CDK4, NDUFS2, HEY1, PSMB5, ABCA8, ACADVL, CRELD2, NDRG2, SOD2, DEPP1, DRC9,
POLE2, STAT6, ICAM1, RARRES2, FABP7, KRT17, CYB5R2, SNX10, FPGS, CCL19, RAB40B, CHI3L1, IFI44, ERBB2, HOXC6, COL6A3, TBX3, TMT1A, ABCA2, PTCH1, FKBP1B, TBC1D9, TNC

Down-regulated or lower (246):
ABCF3, ACTB, ACTR2, ADGRG2, AHCY, AK4, AKR1C2, AKR1C3, ALCAM, ALPP, ANKRD11, ANXA1, ANXA3, AOPEP, AP1S2, AP3S1, APOH, ARC, ARPC3, ARPC4, ASAP2, ASCL1, ATP5F1E, ATP6V0C, AXL,
AZU1, BAG2, BCAT1, BGN, BMX, BRD2, BRD4, BZW1, CAP1, CAPZB, CASP2, CAST, CCNG1, CDC25B, CDC42SE1, CDCA4, CDH13, CDH2, CEMIP, CHAC1, CLGN, CMPK1, COL8A1, COL9A2, COMP,
CPNE1, CPVL, CRIP1, CRISP3, CRNN, CSRP1, CYBA, CYP24A1, DAP, DCBLD2, DIRAS3, DKK1, DPY19L1, DUSP1, E2F2, EEF1D, EFEMP1, EIF3H, EIF5, EIF5B, ELF3, EMX2, EPN2, EPS8, ERGIC3,
ESD, ETNPPL, FABP4, FBXO11, FLNA, FOXG1, FXYD5, G6PD, GABRA5, GADD45B, GFPT2, GLS, GLTP, GNAS, GOLGA8A, GOLT1B, GPM6A, GPR17, GPR88, GPSM2, GREM1, GRN, HAS2, HEATR1, HMOX1,
HNRNPH1, HP, HPD, IGFBP4, IL18, IL6ST, ITM2C, KCNJ16, KCNK2, KIF14, KIF3B, KRT13, KRT8, L1TD1, LAPTM4B, LMO3, LRIG1, LRRFIP1, LSM5, LSM8, LTBP2, LYPD1, LYPLA1, MALL, MAN2B1,
MAP1LC3B, MAPK13, MARCKS, MMRN1, MNAT1, MSX1, MTDH, NACC2, NBPF10, NCAM1, NECTIN3, NFKB2, NKX2-2, NPC2, NR1D2, NRGN, NT5E, NUTF2, ODAM, OLA1, OXTR, PABPC3, PAPPA, PBX3, PCDH9,
PCOLCE2, PCP4, PDE10A, PENK, PGLS, PHLDA1, PIH1D1, PITX1, PLN, PLOD2, PLPPR1, PNMA1, PNMA2, PODXL, POLR2I, PPP1R15A, PPP2R5E, PRKCA, PTDSS1, PTGIS, PTX3, RAB23, RAB3B, RASA4, RBPMS,
RNASET2, ROR1, RPAIN, RTN3, S100A10, S100A11, SALL1, SC5D, SCAND1, SCG5, SEC61G, SEMG1, SERF2, SERPINB1, SERPINI2, SET, SFPQ, SFTPA2, SGPP1, SH3BGRL3, SHB, SLC25A3, SLC39A8, SLC75A1, SLC7A11,
SMAD6, SPATS2L, SPCS1, SPINK5, SPOCK1, SPRR1A, SPRR3, SUSD5, TAC1, TATDN2, TCEA1, TCEAL2, TCL1A, TENT5A, TFPI, TFPI2, TGFB1, TGFBR2, TKT, TMEFF1, TMEM100, TMPRSS11E, TNFRSF11B, TPBG, TRAM1,
TRAPPC3, TXN, TXNDC9, UBE2E1, UPK1B, UQCRB, VAMP8, VAT1, VLDLR, VPS35, WASF1, WDR1, WT1, WWC1, YBX3, YIPF5, YWHAB, YWHAZ, ZIC1, ZNF721, ZYX
